Set: BRD-K97330509_Src Kinase Inhibitor II_HA1E_24.0_h_10.0_um
Species: Homo sapiens
Database: Harmonizome dataset LINCS L1000 CMAP Signatures of Differentially Expressed Genes for Small Molecules
Set type: small molecule perturbation
Association: gene-small molecule associations by differential expression of gene following small molecule perturbation
Measurement: gene expression by L1000 assay

Increased expression (74):
- 1060P11.3
- AREG (amphiregulin)
- ARHGEF2 (Rho/Rac guanine nucleotide exchange factor 2)
- ARL4A (ARF like GTPase 4A)
- ASNS (asparagine synthetase (glutamine-hydrolyzing))
- ASS1 (argininosuccinate synthase 1)
- ATF3 (activating transcription factor 3)
- ATF4 (activating transcription factor 4)
- AVL9 (AVL9 cell migration associated)
- CARS1 (cysteinyl-tRNA synthetase 1)
- CCND1 (cyclin D1)
- CD36 (CD36 molecule (CD36 blood group))
- CD44 (CD44 molecule (IN blood group))
- CDKN1A (cyclin dependent kinase inhibitor 1A)
- CEBPB (CCAAT enhancer binding protein beta)
- CEBPG (CCAAT enhancer binding protein gamma)
- CHAC1 (ChaC glutathione specific gamma-glutamylcyclotransferase 1)
- CHIC2 (cysteine rich hydrophobic domain 2)
- DDIT4 (DNA damage inducible transcript 4)
- DKK1 (dickkopf Wnt signaling pathway inhibitor 1)
- DUSP4 (dual specificity phosphatase 4)
- DUSP6 (dual specificity phosphatase 6)
- EGFR (epidermal growth factor receptor)
- EGR1 (early growth response 1)
- EIF4EBP1 (eukaryotic translation initiation factor 4E binding protein 1)
- EMP1 (epithelial membrane protein 1)
- EREG (epiregulin)
- FOLR1 (folate receptor alpha)
- FOSL1 (FOS like 1, AP-1 transcription factor subunit)
- GADD45A (growth arrest and DNA damage inducible alpha)
- GDF15 (growth differentiation factor 15)
- HMGA2 (high mobility group AT-hook 2)
- IFRD1 (interferon related developmental regulator 1)
- IGHD (immunoglobulin heavy constant delta)
- IGKV4-1 (immunoglobulin kappa variable 4-1)
- IGL (immunoglobulin lambda locus)
- IGLJ3 (immunoglobulin lambda joining 3)
- JUN (Jun proto-oncogene, AP-1 transcription factor subunit)
- MTHFD2 (methylenetetrahydrofolate dehydrogenase (NADP+ dependent) 2, methenyltetrahydrofolate cyclohydrolase)
- MYC (MYC proto-oncogene, bHLH transcription factor)
- NARS1 (asparaginyl-tRNA synthetase 1)
- NIBAN1 (niban apoptosis regulator 1)
- NOP16 (NOP16 nucleolar protein)
- NOP56 (NOP56 ribonucleoprotein)
- PCK2 (phosphoenolpyruvate carboxykinase 2, mitochondrial)
- PHGDH (phosphoglycerate dehydrogenase)
- PHLDA1 (pleckstrin homology like domain family A member 1)
- PMAIP1 (phorbol-12-myristate-13-acetate-induced protein 1)
- PPP1R15A (protein phosphatase 1 regulatory subunit 15A)
- PSAT1 (phosphoserine aminotransferase 1)
- RBCK1 (RANBP2-type and C3HC4-type zinc finger containing 1)
- RIOX2 (ribosomal oxygenase 2)
- RRS1 (regulator of ribosome synthesis 1)
- SARS1 (seryl-tRNA synthetase 1)
- SATB2 (SATB homeobox 2)
- SLC1A4 (solute carrier family 1 member 4)
- SLC38A1 (solute carrier family 38 member 1)
- SLC3A2 (solute carrier family 3 member 2)
- SLC5A6 (solute carrier family 5 member 6)
- SLC7A11 (solute carrier family 7 member 11)
- SMAD1 (SMAD family member 1)
- SOX9 (SRY-box transcription factor 9)
- SPRY2 (sprouty RTK signaling antagonist 2)
- SQSTM1 (sequestosome 1)
- STC2 (stanniocalcin 2)
- TCEA1 (transcription elongation factor A1)
- TGIF1 (TGFB induced factor homeobox 1)
- TRIB3 (tribbles pseudokinase 3)
- TSC22D3 (TSC22 domain family member 3)
- TUBB2A (tubulin beta 2A class IIa)
- XBP1 (X-box binding protein 1)
- XPOT (exportin for tRNA)
- YARS1 (tyrosyl-tRNA synthetase 1)
- ZFP36L2 (ZFP36 like 2 zinc finger CCCH-type)

Decreased expression (113):
ACAT2, ACKR3, ADD3, ADGRG1, ADGRG2, AKR1B10, AKR1C3, ALOX5, ANXA6, AOPEP, AQP3, ASCL1, ATP6V0E1, BCHE, BNIP3, BNIP3L, CAV1, CAV2, CCL2, CD24, CDK2AP2, CEACAM5, CEACAM6, CFI, CNN1,
COL5A1, CRYAB, CSRP2, DES, DHCR7, DIPK1A, EFEMP1, ENPP2, ENPP4, FADS1, FAM162A, FDFT1, GJA1, GPI, GSTM3, HMGCR, HMGCS1, HMGN3, HSP90B1, HSPA2, HSPB8, ID2, ID3, IDI1, IFI44,
IFI6, IFIT1, IGFBP2, INSIG1, LAPTM4B, LGALS3BP, LGMN, LIPA, MAN1A1, MARCKS, MATN2, MEIS2, MGAM, MLLT11, MN1, MSMO1, NDNF, NDRG1, NEDD9, NPTX2, NSG1, NTS, P3H2, P4HA1, P4HA2,
PBX3, PCP4, PDE10A, PDIA6, PDLIM1, PDLIM3, PENK, PFKFB3, PGAM1, PGK1, PGM1, PKM, PNMA2, PPP1R3C, PRSS23, PRUNE2, PTHLH, ROBO1, RPL37A, S100A8, S100A9, S100P, SCD, SDC2, SERPINA1,
SH3BGRL, SLC1A1, SLPI, SQLE, TMEM14A, TNC, TNFSF10, TPM1, TPM2, TPM4, WFS1, XIST, XPNPEP1
